Genes Up-Regulated In Human Microglia During Aging PMID28671693
Homo sapiens, Enrichr library HDSigDB Human 2021

Study: PMID:28671693
Set type: gene signatures collected for Huntington's disease research
Resource: https://www.hdinhd.org/

Genes (213):
TRPS1, PGM1, CYP4V2, A1BG, PPT2, MT1X, CYP27A1, CDH3, SULT1C4, MT2A, CHML, TEC, SARM1, SPATS2L, MT-ATP8, SPATA9, ADAMTS15, PPP1R3C, ST6GALNAC2, PCDHGB2, GGTLC1, AIM2, RBPJ, APOL2, NDST1,
PSG7, CEACAM6, SULT1A4, EPS15, AHNAK, PBX3, MEGF9, ATP2B4, GGT2P, TNFAIP2, GBP5, CD163, TMEM26, PSG9, DUSP22, PARP3, GALNT6, DOCK1, ASAP3, DDHD2, RUNX3, TMEM71, TCF4, PCDHGB8P, PPP1R1C,
SNAPC1, GYPA, APOL3, SULT1A1, PATL2, PLXNC1, GYPE, RNF144B, GPRC5C, PPIL3, RBP7, GGTLC3, TMEM65, CFI, TNFRSF14, MS4A6A, CRACR2B, LTBP3, CES3, TVP23A, RHOBTB3, IGF2R, PTPN22, USP43, TMEM204,
GPR141, PCDHGA6, GAS2L2, LZTS2, CRTC3, MYO1D, SOX13, DMKN, B3GNT7, GNG12, BAHCC1, TGFBI, PCDHGA5, ESR1, ALOX15B, APOL1, CHST13, PCDHGA8, MS4A4E, CCDC85C, ACAP1, SMARCD3, B3GALNT1, PSG4, ADAM21,
RIC3, TMCO6, TFAP4, MT-ATP6, PCDHGA7, TPBG, PCDHGA4, CEACAM7, AGAP2, NRP1, DOCK5, ADGRB3, MIR100HG, FAM241B, ZNF804A, FOXP1, SULT1C3, SULT1A2, SLC9A7, NRP2, KDM3A, ARL4C, ENPP4, PLEKHG3, STARD13,
SH3PXD2A, DSE, PTK7, APOL4, GYPB, ROBO4, TBC1D10C, MCTP1, PSTPIP1, GBP1, VWCE, HOXB2, PSG6, LTBP2, TXNRD3, DDO, HOOK1, CEACAM1, ARAP2, TAC3, SULT1A3, IL15, FRMD4B, GDF1, TNIP3,
DEPP1, SPON1, CCDC149, ADGRG6, GPR155, KCNN4, OBSL1, ADGRA3, SLC2A10, GCNT4, SEMA4A, PCDHGA2, MS4A4A, GBP3, MT-ND4, FBXO16, NFIX, UACA, HLA-DMB, THRB, PSG3, SLC5A5, CXCR4, IRF4, CFAP44,
CACNA1F, HEATR4, NLGN2, UGCG, CALHM2, SLC4A8, GBP2, PTH2R, FPR3, NXF3, ABI3BP, GGT3P, NFIA, VEGFA, CPNE8, GGT1, HOXB7, CLEC5A, CEACAM5, PSG1, MS4A6E, FAM168A, PSG8, IQGAP1, PCDHGB4,
PRKCZ, PMFBP1, NFE2L3, ZNF334, P2RX1, EMP2, FPR2, GGTLC2, NME8, NAALADL2, PTK6, GSAP, ACCS
